SMO knockdown 96h HEPG2
Homo sapiens, Enrichr library L1000 Kinase and GPCR Perturbations

Set type: genes differentially expressed after knockdown, knockout, mutation or overexpression of the named gene
Resource: https://clue.io/

Up-regulated or higher (300):
A4GALT ABCA5 ABCD4 ABHD6 ACHE ACOT8 ACVR1B ADAM22 ADGRE3 ADH5 ADORA1 AFF4 AHSA1 AKR1C4 AKT2 ALPI AMELY AMN ANKS1B APBA1 APPBP2 ARHGAP26 ARHGAP28 ARHGEF10 ARSA
ASCL3 ASPSCR1 ATG10 ATRX AZIN1 B3GALT5 BAZ2B BBS9 BCKDHB BCORL1 BMP10 BTNL3 C2orf68 C3orf36 C6orf120 C8B CAB39L CACNA1G CD1A CDC37 CDHR1 CDK2AP2 CEBPA CEBPG CFAP410
CFAP46 CHAT CHRNA2 COL5A2 COL5A3 CORT CPEB3 CPT2 CT62 CTIF CXCL12 CYLC1 CYP2C18 CYP2C8 DAGLA DBF4B DCAKD DDX4 DHRS12 DHX34 DLX6 DOP1B DUSP21 DYNC2LI1 ELAC1
ELOC ELP5 EMC1 ENG ETFDH F11 F2 FAM182B FCAR FGF21 FHL5 FMNL1 FNTB FSHR FTSJ3 GALC GALR2 GALT GAP43 GC GCK GLP1R GLRA2 GMPR2 GNAI3
GOLIM4 GORASP2 GPLD1 GRIK1 GRK4 GTPBP1 HAO1 HAUS7 HBQ1 HDAC6 HDLBP HIVEP3 HMGB3 HOXC11 HOXD3 HRH4 HSD3B1 HSPH1 IARS2 IDUA IFT54 IFT88 IHH INHBE INTS3
IZUMO4 JPH3 KAT6B KCNIP1 KCNQ3 KDM5A KIAA0509 KIF16B KIF25-AS1 KLHL28 KLK15 KRT35 LETM1 LHFPL6 LIMK2 LMX1B LOC100130331 LOC100130741 LOC100131532 LOC100506571 LOC220594 LOC80054 LOC92249 LRRC59 MAP3K3
MARK2 MAT1A MBD1 MC5R MCAT MED9 MRPL18 MTM1 MXD4 MYCBP MYL5 MYO9B NADSYN1 NCDN NCLN NCR2 NEK11 NENF NEUROG1 NFAT5 NIPSNAP1 NOVA1 NPHS1 NPY2R NR6A1
NXF2 ONECUT1 ONECUT2 OPRL1 OR10C1 P2RX2 PACRG PCSK6 PDC PID1 PIGN PITPNM3 PLCB3 PLCH1 PLD3 PNLIPRP1 PNLIPRP2 PNN POLH POU2F2 POU3F1 PPARA PPFIA1 PPP1R3A PRAMEF10
PRDM14 PRKN PRM1 PSG7 PTPN2 PURA PURG PYY RAD52 RANGAP1 RASSF4 RBM22 RBMX2 RECQL5 RENBP REST RFX3 RGS7 RGS9 RPL9 RPP14 S100G SCARB1 SCGN SCN8A
SEMA3D SEMA4G SETDB1 SFI1 SH2B2 SHCBP1L SLC10A1 SLC12A4 SLC17A2 SLC17A4 SLC1A2 SLC25A17 SLC25A3 SLC5A5 SLC6A1 SLCO1B1 SMARCA2 SMIM8 SNRNP35 SOX18 SPATA1 SPI1 SSH3 SSTR4 ST13
STAB2 STRADA STX2 SYF2 TAAR3P TAGLN TAS2R9 TCTN3 TERF1 TEX15 THRAP3 TNFRSF4 TNNI3K TOB2 TPGS2 TRAPPC6A TRIM26 TRPC2 TRPC4AP TTC19 TTC38 TUBA4B TXLNG UBC UNG
USP27X USP29 UTF1 VAV2 VCPIP1 VGLL3 VPS53 WDR73 XPNPEP3 YIPF2 ZBBX ZC2HC1C ZC3H4 ZER1 ZFHX4 ZFP2 ZMYND10 ZNF133 ZNF205-AS1 ZNF214 ZNF254 ZNF322P1 ZNF695 ZNF770 ZNF839

Down-regulated or lower (300):
A4GNT, AARS1, ABI3BP, ABT1, ADAM18, ADAM19, ADAM8, ADI1, ADRA1A, AKAP6, ANAPC1, ANGEL2, ANK1, APBA3, ARHGAP12, ARHGAP5, ARHGEF10L, ARID4B, ARPP19, ASAP3, ASF1B, ATF7IP, ATR, AURKA, AVP,
BARD1, BCL2L11, BPESC1, BRD2, BRPF1, C14ORF56, C2CD2L, CABP2, CACNG1, CAV1, CBLL1, CCDC82, CD2, CD8A, CDC123, CDC27, CEACAM21, CEP57, CFAP70, CNGB3, COIL, COPS7B, CORO1C, CREM, CRHR2,
CRYGC, CSF2, CSTF1, CXCR3, CYP27A1, DCUN1D2, DDX39A, DHX57, DIAPH2-AS1, DNAJC8, DRD3, DRP2, DSTYK, E2F6, EFHC1, EIF2AK2, EIF5, ELK4, EMSY, EPPK1, EPS15L1, ERMP1, EXOG, EXOSC9, FAM171A1,
FAT1, FBL, FECH, FPR2, GABRG3, GALNT11, GATA1, GDF15, GDF3, GDNF, GLRA1, GNA11, GNG10, GPATCH4, GPR107, GPR21, GPR3, GPR31, GRM7, GSG1, GSTCD, GTF3C3, GYPA, GYPE, GZMH,
GZMM, H6PD, HBP1, HCG26, HDAC5, HHIPL2, HILPDA, HMGB1, HOXA4, HTR4, HYOU1, IFNA10, IFNA17, IFNA2, IFNA5, IFNA8, IKZF3, IL3, IL33R, INAVA, INKA2, INSRR, INTS13, ITFG1, JPH2,
KAT6A, KCNC2, KCNJ14, KCTD2, KIAA0040, KIF18A, KIF20B, KLK2, LAMP2, LHB, LIFR, LINC00260, LINC00472, LOC100127886, LOC284244, LRP1, LUC7L2, LUZP2, MADD, MAFK, MAGEB3, MAP1B, MAP2K4, MAP3K11, MAP7D1,
MCF2L-AS1, MCFD2, MFSD12, MGAT4A, MGC13053, MGC4859, MIIP, MINDY2, MRM1, MROH9, MRPL13, MRPS18A, MTR, MUS81, MYO1F, MYO5A, N4BP3, NFIL3, NKG7, NOL8, NOS3, NPHS2, NPPA, NUDT7, NXN,
OCM2, OGG1, OR1E1, OR2F2, OR7E87P, PACC1, PAPPA2, PCCA, PCDHGB5, PDGFB, PGM5, PHTF2, PLAUR, PLEKHA8P1, POLG, POLR2J2, PPP1R12A, PPP1R15A, PPY2P, PRKAG2, PRKCA, PRKD1, PRPF4, PSEN2, PSMD1,
PTH, PTPRJ, QPCTL, RALGDS, RASA3, RBM48, REEP5, REXO4, RFPL1, RFPL2, RIPK2, RND3, RPL22, RPS12, SCNN1G, SH2D3A, SKIL, SLC22A14, SLC22A3, SLC25A42, SLC26A10P, SLC30A5, SLC4A10, SMAD6, SMAD9,
SMAGP, SNAPC5, SOX1, SOX11, SPAG7, SPTBN4, SREK1, SRRT, SSX7, ST3GAL2, STAG1, STK10, STK38, STRA6, SUN2, SUPT3H, TACC2, TACSTD2, TAS2R8, TBC1D29P, TBX21, TBX4, TCF3, TCHH, TEX41,
THAP9, TIMELESS, TMCC2, TMEM143, TMEM248, TNFSF18, TP63, TRAF2, TRAP1, TRAPPC10, TRAV8-3, TRIB1, TRMT2B, TRPM1, TSSC4, TTTY2, TUBA1A, TUBD1, TUBGCP4, TUFM, TUT4, UBR4, UCP3, UFD1, UNC93A,
USP25, VILL, VPS13D, VPS16, VSTM4, WNT16, YWHAH-AS1, ZBED2, ZBED5, ZBTB22, ZDHHC18, ZFP37, ZIC4, ZNF157, ZNF202, ZNF280A, ZNF343, ZNF35, ZNF355P, ZNF460, ZNF510, ZNF7, ZNF75D, ZNF771, ZNF783
